Organism: Homo sapiens
Source: Enrichr library LINCS L1000 Chem Pert
Set type: genes differentially expressed after treatment with a drug or compound
Resource: https://clue.io/

Up-regulated or higher (78):
ABCE1 ACHE ADAMTS7 AFF1 AMDHD2 ANGPTL2 ANKRD10 ANXA11 AP5Z1 APOE APOO APRT ARHGAP28 ARID5B BTF3 C11orf71 CA12 CACYBP CALU CBFA2T2 CCDC59 CCL18 CD6 CDK2 CDKN2D
CETN1 CHRDL1 CIZ1 CLCN7 CLTA CNDP2 COL1A1 CSF3R DBP DDX28 DMD DSG2 EDA EIF1B EP400 FBXW10B FOXF1 GARRE1 GGCX GINS2 GNAI3 GNB5 GTF2E2 GTSE1 HGD
HLA-E ICA1 IGFBP2 IGSF9B ITGB1 KCNK1 LMO4 MATR3 NAXD NOP14-AS1 NOTCH1 NPM3 OXA1L PTPRF RASGRF1 REG1CP SMARCA4 SMYD3 SPP1 SULT1E1 SUV39H1 TCF12 TMCO1 TMEM106C TRAM2
TRMT5 XBP1 ZNF91

Down-regulated or lower (79):
YWHAQ, CENPC, BCKDHB, LPGAT1, DDR1, ANKRD2, APEX2, OR1D2, ZNF586, ENDOU, MVB12B, PTBP2, SPATA6, FEV, CDK1, COMMD8, SEC63, TIMCC, LDLRAP1, MTMR7, SMNDC1, KPNB1, AKAP13, NOC2L, NRG1,
PPP1R15A, LHX1, PAK6, CD84, TRPV6, GABPB1-IT1, AOX1, STAT5B, CAPG, EML3, GYG2, FAM135A, CDK10, PTPN21, CTSE, HLA-DRA, GNL3L, LYRM1, LOC100170939, ACTL6A, PPP1R7, LIMK2, IFT74, FGF14, EIF2B3,
KCND3, HTR5A, FHL1, ARSD, ABHD6, DPF2, MTCL1, GNRHR, STXBP2, ZNF10, DMAC2, SYNRG, PCLAF, ASPH, KDELR2, ALPP, AKTIP, DKFZP434A062, IDH2, PPP1R16B, METTL4, HFE, GABRP, SKIC2, KIF22,
MROH9, TIAM1, NT5DC2, ADSL

Set: CPC020 VCAP 6H-digoxin-10.0
